CPC020 HT29 6H-tolazamide-10.0
Homo sapiens, Enrichr library LINCS L1000 Chem Pert

Set type: genes differentially expressed after treatment with a drug or compound
Resource: https://clue.io/

Up-regulated or higher (6):
- ZNF329 (zinc finger protein 329)
- IMPG1 (interphotoreceptor matrix proteoglycan 1)
- EPAS1 (endothelial PAS domain protein 1)
- ATN1 (atrophin 1)
- CD4 (CD4 molecule)
- EFCAB11 (EF-hand calcium binding domain 11)

Down-regulated or lower (1):
CREM
